Gene list: CRCGN015_MCF10A.WT.HP_24H:H24
Species: Homo sapiens
Database: Harmonizome dataset Carcinogenome Chemical Perturbation Carcinogenicity Signatures
Description: CH-223191 11.21 um perturbation at 24 h in MCF10A.WT.HP (Carcinogenome)
Set type: small molecule perturbation
Association: gene-small molecule perturbation associations by differential expression of gene following small molecule perturbation
Measurement: gene expression by L1000 assay

Increased expression (28):
- COMP (cartilage oligomeric matrix protein)
- CIAO3 (cytosolic iron-sulfur assembly component 3)
- NISCH (nischarin)
- ZFPM1 (zinc finger protein, FOG family member 1)
- CEBPD (CCAAT enhancer binding protein delta)
- TBX2 (T-box transcription factor 2)
- NDST2 (N-deacetylase and N-sulfotransferase 2)
- DYRK3 (dual specificity tyrosine phosphorylation regulated kinase 3)
- MPC2 (mitochondrial pyruvate carrier 2)
- SSBP2 (single stranded DNA binding protein 2)
- MAGEF1 (MAGE family member F1)
- RTN2 (reticulon 2)
- PACSIN3 (protein kinase C and casein kinase substrate in neurons 3)
- KLHL21 (kelch like family member 21)
- CARMIL1 (capping protein regulator and myosin 1 linker 1)
- LRP3 (LDL receptor related protein 3)
- CAV3 (caveolin 3)
- SHISAL1 (shisa like 1)
- RANGAP1 (Ran GTPase activating protein 1)
- TOM1L2 (target of myb1 like 2 membrane trafficking protein)
- RIC8A (RIC8 guanine nucleotide exchange factor A)
- ABCF1 (ATP binding cassette subfamily F member 1)
- ARHGAP22 (Rho GTPase activating protein 22)
- TIMM22 (translocase of inner mitochondrial membrane 22)
- KLHDC3 (kelch domain containing 3)
- SRRM5 (serine/arginine repetitive matrix 5)
- PISD (phosphatidylserine decarboxylase)
- FOS (Fos proto-oncogene, AP-1 transcription factor subunit)

Decreased expression (22):
CAB39, KIF14, PCCB, ATF5, CREG1, ALDOC, NPDC1, CDC25B, TIPARP, KDM3A, CD58, PIGF, DERA, CHMP4B, TMEM100, OCEL1, HMG20B, TSPAN3, PSMB8, SLC35B1, TRIP12, ABCG2
